# MAP4K3 knockdown 96h HA1E

Organism: Homo sapiens
Source: Enrichr library L1000 Kinase and GPCR Perturbations
Set type: genes differentially expressed after knockdown, knockout, mutation or overexpression of the named gene
Resource: https://clue.io/

Up-regulated or higher (300):
ABCD1, ABCD4, ADAMTS7, ADAP1, ADCK2, ADCY1, AGGF1, ALDH1L1, ALDOC, AMELX, AMELY, ANKZF1, APC, APC2, APEX2, ARHGAP12, ARL15, ARPC2, ASMTL-AS1, ATP2B3, ATXN7L1, BAG6, BAZ1B, BRAP, BTN2A3P,
C14ORF56, C6orf47, CACNA1B, CAMKK2, CARD14, CASP2, CASS4, CCDC30, CCNB1, CCNP, CDC25C, CDK13, CDK3, CDK5R1, CDKAL1, CEACAM6, CELSR1, CEP135, CIITA, CLK3, CLP1, CNGB1, CPSF7, CRACDL, CROCCP3,
CYB561, CYP19A1, DBT, DCLK2, DDAH1, DELEC1, DGCR6L, DGKQ, DNM2, DOCK5, DSTYK, DTX2P1-UPK3BP1-PMS2P11, ELK4, EMX1, ERN2, EXOC2, FAABTP, FAM174B, FAM182A, FAM182B, FAM53B, FANCF, FBXL18, FBXO38, FGF8,
FLJ13224, FMO6P, FOXL1, FPGT, FSTL4, FUBP1, GATA2, GHSR, GLE1, GMEB2, GMNN, GNAI1, GP5, GPER1, GPR132, GPR137, GPR27, GPR50, GRIN2B, GRIN2C, GRTP1, H2BC15, H4C13, HCN2, HCN4,
HCRTR2, HERC2P3, HES2, HEXA-AS1, HIC1, HMGN5, HMGXB3, HNF1A, HOOK2, HOXA2, HOXA4, HOXA6, HRH3, HTR4, HTR7, IDI2-AS1, IGH, IKZF1, IL10, IL13, IL17A, IL19, IL25, INPP5B, INTS3,
JADE2, JAK3, KATNIP, KCNA1, KCNK13, KIAA0319, KIAA1654, KIF26B, KIR3DX1, KRT19P2, KRTAP4-7, LAMA1, LCMT2, LHX5, LMX1B, LOC100130741, LOC100506571, LOC100507619, LOC157562, LOC399904, LOC441601, LOC51145, LTB4R2, LUC7L2, MAML3,
MATN4, MAU2, MCM3AP, MDM2, MECP2, MED7, MIR600HG, MMP27, MRNIP, MRPS18C, MSH3, MSL3, MTF1, MTMR1, MUC3A, MUSK, NAA40, NEU2, NEURL1, NFATC4, NHLH2, NOL10, NPFFR1, NRDE2, NXPH4,
OBSCN, OR2J2, OR3A1, OR3A2, OSBPL7, PALB2, PAPOLG, PARP1, PARPBP, PAX4, PCDH11Y, PCDHA10, PCDHGA11, PCDHGA9, PDGFB, PDX1, PDZD7, PEX12, PEX16, PGGT1B, PI4K2A, PKD2L2, PLEKHH3, PPARD, PPARG,
PPFIA3, PPP1R10, PPY2P, PRDM10, PRDM12, PRIM2, PRKDC, PROP1, PROZ, PRUNE1, PSG11, PSKH1, PSPN, PWAR5, RAB3GAP2, RABEP2, RBBP9, RBM48, RBMY2FP, RECQL4, REL, RFPL1S, RIPPLY3, RNF40, RPAIN,
RTEL1, RUNX1, RXRB, SACK1E, SAFB, SAFB2, SARDH, SCAND2P, SCIN, SH2D3C, SH3BP2, SIK2, SIRT5, SLC16A8, SLC26A6, SLC35A3, SLC39A9, SLC6A5, SMIM2, SP4, SPIDR, SREK1IP1, SRRT, ST3GAL4, SULT4A1,
SUV39H2, TAAR3P, TAF7L, TBC1D13, TBC1D29P, TBX1, TBX10, TBX21, TCL6, TERT, TNFRSF4, TNFRSF9, TNFSF8, TNPO2, TOP3B, TRIM15, TRIM48, TRPM1, TTC38, TUBA8, USP46, VENTXP1, VIPR2, VPS53, VRK3,
WDTC1, WIPI2, WNT1, WRNIP1, XYLB, YY1, ZBTB14, ZFP64, ZFTRAF1, ZIC4, ZKSCAN3, ZKSCAN4, ZNF200, ZNF205-AS1, ZNF208, ZNF222, ZNF250, ZNF335, ZNF613, ZNF710, ZNF76, ZNF79, ZSCAN31, ZSCAN32, ZZEF1

Down-regulated or lower (300):
AARSD1, ABCE1, ACRV1, ACSBG2, ACTG1, ACTL7B, ACVR2B, ADAM19, ADAM3A, AKAP3, AKAP4, AKAP6, ALOX12B, ALOXE3, ANAPC1, ANKMY1, ANKRD7, APBB1, APEH, APH1B, ARK2N, ATG7, ATP5F1B, ATP6V1D, BAZ2B,
BFSP2, BLVRA, BTRC, BUB1, C11orf68, C5AR2, CBY1, CCDC33, CCN1, CCNT2, CCR3, CDC14A, CDKN2A, CHAT, CHRNB3, CLASP2, CLIC4, CLN5, CLTA, COA4, COL19A1, COL4A1, COL4A2, COPS5, CPLX2,
CSRP1, CYLC1, CYLC2, CYP2A7P1, DCAF1, DDX28, DGCR11, DLC1, DLGAP1, DMAC2, DNAAF8, DNAJA3, DNAJB12, DOC2A, DRICH1, DYNC1I2, EBNA1BP2, EEF1G, EIF2B5, EMC1, EMC3, EMC7, EMC8, EPPIN, ETV4,
EXOSC2, FAHD2A, FAM110D, FAM184A, FAM66D, FASTKD2, FASTKD4, FCN2, FNDC8, FOXN2, FSTL1, GCGR, GFRA3, GJA5, GLRX3, GNL3LP1, GORASP2, GP6, GPATCH8, GPR162, GPR39, GPX5, GTPBP4, GYPE, H2AP,
H2BC11, HABP4, HOXB8, HOXD13, HSPBP1, HYAL2, IDS, IPO4, IRGC, IVD, KCNC4, KCNQ4, KDM4D, KIF25-AS1, KIFC3, KLHL18, KRT33B, KRT37, KRT83, LARGE1, LAT2, LDHAL6B, LEMD3, LIM2, LINC01587,
LINC03124, LPAL2, LRRC36, LY6G5C, LYZL6, MAS1, MAST2, MBL1P, ME2, MED16, MED27, METAP2, METTL1, METTL5, MGAT5, MIER2, MLH3, MRM1, MRPL17, MRPL20, MRPL35, MRPL42, MRPL46, MRPL9, MRPS22,
MRPS31, MRTFA, MRTO4, MTMR6, MYF5, NAA80, NACA2, NCLN, NDUFS1, NECTIN1, NOC3L, NRG1, NRP2, NT5M, NUBP2, NUDT7, NUFIP1, NUP155, NUP85, NUP88, NXT1, OAZ3, ODF1, OGFOD3, ONECUT1,
OPRL1, OSBPL10, OSTM1, OTUD4, PA2G4, PANK4, PCBD1, PCM1, PDHA2, PES1, PGK2, PGM5, PGRMC1, PHF2, PHF7, PI15, PIGO, PLA2G2F, POLL, POLR1E, POM121L2, PPRC1, PRDM5, PREPL, PRM2,
PRPS1L1, PRR14L, PSMB6, PSMC1, PSMC6, PUM3, PWP1, RAB3D, RAE1, RBM26, RBMS2, RECQL5, REPS1, RERE, RHBDD3, RIF1, RNASEH2B, RNF31, RNF7, RPL12, RPL30, RPL9, RPS10, RPS15, RPS19,
RPS27, RPS29, RPSA, RRP8, RRP9, SAMD4A, SAP18, SARS2, SCLY, SCN5A, SCO2, SERPINE1, SFRP5, SH3TC2, SHCBP1L, SLAMF8, SLC12A4, SLC13A4, SLC20A2, SLC39A1, SMCP, SMYD5, SOCS7, SPAG9, ST8SIA2,
SUPT20H, SYDE1, SYN3, SYPL1, TAAR5, TBL2, TBL3, TBX4, TCP11, TGDS, TGFB2, THOC5, THOC7, TM9SF1, TMC7, TMEM185B, TMLHE, TMX2, TNFRSF12A, TNFSF15, TNIK, TNP1, TOP3A, TPI1, TRAV8-3,
TRD, TSKS, TSSC4, TTC27, TWNK, TXNRD2, UBA3, UBQLN3, UBR4, UBTD1, UGGT1, UMPS, USP32, UTP18, VAMP4, VAPB, VIM, VPS13A, WDR33, WDR59, WDR74, XPO4, ZNF385D, ZNRD2, ZPBP
